# Ouabain (Octahydrate)_HT-29

Organism: Homo sapiens
Source: Harmonizome dataset Tahoe Therapeutics Tahoe 100M Perturbation Atlas
Set type: drug perturbation
Association: gene-drug perturbation associations by differential expression of gene following drug perturbation
Measurement: gene expression by RNA-seq

Ouabain (Octahydrate) perturbation in HT-29 cell line (Tahoe Therapeutics)

Increased expression (100):
TXNIP, TSC22D2, EXT1, FNIP1, NFAT5, RAB7A, DSCAM, ADARB1, ASAP1, GAPDH, MCTP1, GLS2, ANKRD12, KMT2C, ZNF207, SPAG9, SQSTM1, APLP2, TNFRSF21, FOSB, TOP1, GAS2L3, PPP1R15A, IFRD1, OGA,
ATAD2, JMJD1C, PPP6R3, PELI1, KDM6A, SMCHD1, MED13, CEMIP2, WAC, NEDD4L, KDM2A, IGF2BP2, ARIH1, CCNL1, CRY1, HBP1, OSBPL8, NUP98, TEAD1, HIVEP2, ARRDC4, ERRFI1, PIK3C2A, SLMAP, RNMT,
INTS6, ABTB2, TRPM7, RBM39, YTHDC1, DCBLD2, UBR5, FHIP1A, MIMS1, NPTN, ZNF292, TRA2A, PUM2, HSPH1, DNAJC3, RPL21, USP47, NIPBL, ARID4B, WDR26, PER1, ATOSA, ECT2, UBA6, ZSWIM6,
LCORL, SMAD3, AREG, INO80, ABL2, ASH1L, ATP13A3, MKLN1, NCKAP1, SMC4, MED13L, KMT2E, OGT, BRD2, NUFIP2, NUP58, RYBP, USP9X, SIK3, EPS8, PCBP2, RLF, RB1CC1, RSRC2, ITGAV

Decreased expression (100):
- CD55 (CD55 molecule (Cromer blood group))
- SAMD12 (sterile alpha motif domain containing 12)
- ANXA2 (annexin A2)
- ST3GAL1 (ST3 beta-galactoside alpha-2,3-sialyltransferase 1)
- TXNRD1 (thioredoxin reductase 1)
- AHNAK (AHNAK nucleoprotein)
- ACTN4 (actinin alpha 4)
- SLC12A2 (solute carrier family 12 member 2)
- KRT18 (keratin 18)
- ZBTB20 (zinc finger and BTB domain containing 20)
- NECTIN2 (nectin cell adhesion molecule 2)
- KRT8 (keratin 8)
- NDRG1 (N-myc downstream regulated 1)
- CYP3A5 (cytochrome P450 family 3 subfamily A member 5)
- PTPRK (protein tyrosine phosphatase receptor type K)
- PATJ (PATJ crumbs cell polarity complex component)
- SCD (stearoyl-CoA desaturase)
- ACACA (acetyl-CoA carboxylase alpha)
- DIAPH2 (diaphanous related formin 2)
- TMSB10 (thymosin beta 10)
- PTMA (prothymosin alpha)
- SLC45A4 (solute carrier family 45 member 4)
- PLAUR (plasminogen activator, urokinase receptor)
- WASF2 (WASP family member 2)
- GMDS (GDP-mannose 4,6-dehydratase)
- LRRFIP1 (LRR binding FLII interacting protein 1)
- TRAPPC9 (trafficking protein particle complex subunit 9)
- LYZ (lysozyme)
- KLF3 (KLF transcription factor 3)
- ATP1B1 (ATPase Na+/K+ transporting subunit beta 1)
- CCSER1 (coiled-coil serine rich protein 1)
- TPT1 (tumor protein, translationally-controlled 1)
- B4GALT5 (beta-1,4-galactosyltransferase 5)
- NAALADL2 (N-acetylated alpha-linked acidic dipeptidase like 2)
- STK24 (serine/threonine kinase 24)
- NIBAN2 (niban apoptosis regulator 2)
- PGK1 (phosphoglycerate kinase 1)
- MAML3 (mastermind like transcriptional coactivator 3)
- ABCC3 (ATP binding cassette subfamily C member 3)
- FTL (ferritin light chain)
- EXOC4 (exocyst complex component 4)
- RRBP1 (ribosome binding protein 1)
- MYH14 (myosin heavy chain 14)
- ZMYND8 (zinc finger MYND-type containing 8)
- EIF4G3 (eukaryotic translation initiation factor 4 gamma 3)
- FRY (FRY microtubule binding protein)
- ITGA6 (integrin subunit alpha 6)
- PARP4 (poly(ADP-ribose) polymerase family member 4)
- GCC2 (GRIP and coiled-coil domain containing 2)
- TMEM123 (transmembrane protein 123)
- GFPT1 (glutamine--fructose-6-phosphate transaminase 1)
- NSMCE2 (NSE2 SUMO ligase component of SMC5/6 complex)
- PTK2 (protein tyrosine kinase 2)
- ITPKC (inositol-trisphosphate 3-kinase C)
- PTPN12 (protein tyrosine phosphatase non-receptor type 12)
- ASPH (aspartate beta-hydroxylase)
- DGKH (diacylglycerol kinase eta)
- PDE4D (phosphodiesterase 4D)
- LAMA4 (laminin subunit alpha 4)
- ASAP2 (ArfGAP with SH3 domain, ankyrin repeat and PH domain 2)
- MAL2 (mal, T cell differentiation protein 2)
- GCNT3 (glucosaminyl (N-acetyl) transferase 3, mucin type)
- SEMA4B (semaphorin 4B)
- TRPS1 (transcriptional repressor GATA binding 1)
- ETV6 (ETS variant transcription factor 6)
- LAMB3 (laminin subunit beta 3)
- SLC7A1 (solute carrier family 7 member 1)
- UTRN (utrophin)
- ROCK2 (Rho associated coiled-coil containing protein kinase 2)
- NBEAL1 (neurobeachin like 1)
- FLNB (filamin B)
- S100A6 (S100 calcium binding protein A6)
- PITPNC1 (phosphatidylinositol transfer protein cytoplasmic 1)
- ARHGEF28 (Rho guanine nucleotide exchange factor 28)
- RAD21 (RAD21 cohesin complex component)
- IQGAP1 (IQ motif containing GTPase activating protein 1)
- IMMP2L (inner mitochondrial membrane peptidase subunit 2)
- MECOM (MDS1 and EVI1 complex locus)
- FOXP1 (forkhead box P1)
- DNM2 (dynamin 2)
- SNTB1 (syntrophin beta 1)
- CD2AP (CD2 associated protein)
- PYGB (glycogen phosphorylase B)
- SULF2 (sulfatase 2)
- LDHA (lactate dehydrogenase A)
- EFNA5 (ephrin A5)
- TMTC2 (transmembrane O-mannosyltransferase targeting cadherins 2)
- HDLBP (high density lipoprotein binding protein)
- ACTG1 (actin gamma 1)
- ST14 (ST14 transmembrane serine protease matriptase)
- TM4SF4 (transmembrane 4 L six family member 4)
- PRKN (parkin RBR E3 ubiquitin protein ligase)
- JUP (junction plakoglobin)
- GCLC (glutamate-cysteine ligase catalytic subunit)
- KLF10 (KLF transcription factor 10)
- KRT20 (keratin 20)
- TAX1BP1 (Tax1 binding protein 1)
- ACSL3 (acyl-CoA synthetase long chain family member 3)
- EZR (ezrin)
- CTTNBP2NL (CTTNBP2 N-terminal like)
